Gene set: Effects Supt4H1 Rnai Fibroblasts GSE116266 1
Species: Homo sapiens
Database: Enrichr library RNAseq Automatic GEO Signatures Human
Study: GSE116266
Set type: genes differentially expressed between conditions of a GEO RNA-seq study

Up-regulated or higher (250):
ACSL4 ACTR2 ADAM12 AHNAK AHNAK2 AK1 ANGPTL2 ANK2 ANKRD13A ANKRD28 ANTXR2 ANXA5 APLP2 APOBEC3C APPL2 ARFGEF2 ARRDC4 ARSG ATOSA ATP13A3 ATP2B4 ATRX BACE1 BMP2K BOD1L1
BP-21264C1.1 BRD10 BZW1 CA12 CALM1 CALU CANX CAPN2 CAST CAV1 CAVIN1 CAVIN2 CCDC88A CCDC92 CCND1 CCND2 CD59 CD82 CDC42BPB CDIP1 CDR1 CELF2 CEP250 CES2 CFL2
CLCA2 CLDN11 CMB9-22P13.1 CMTM7 COBLL1 CRYBG1 CTBP2 CTSB CYB5B CYB5R3 DCBLD2 DDX60L DNAJB1 DNM1L DRAM1 DSE DSEL DST DSTN DTNA E2F7 EGFR EIF2AK4 EIF4EBP2 ENO1
EPHA5 EXT2 FADS1 FAM114A1 FAT1 FGF9 FILIP1L FLNA G3BP1 GABARAP GALNT15 GALNT5 GLIPR1 GNAI2 GNG12 GOLGB1 GOLIM4 GPC1 GPRC5A HEATR1 HERC4 HGF HGSNAT HIF1A HLA-E
HSDL2 HSPA4L HYCC1 IFI16 IFIT2 IGFBP3 IKBIP IL6ST IQGAP1 ITGA6 ITGB1 ITGBL1 ITIH5 ITPRIPL2 JAM3 KDSR KIF1B KLF6 KRCC1 KTN1 LAMA2 LAMA4 LAMC1 LAMP1 LATS2
LMNA LOX LOXL4 LRP10 LRRFIP2 LTN1 LUZP1 LYST MAN1A1 MAP1A MARF1 MEDAG MLEC MORC4 MSRB3 MT-CO3 MT-ND2 MT-ND4 MT-ND5 MT-ND6 MYBL1 MYO5A MYO6 NAV2 NCOA4
NECTIN3 NEFL NEFM NEK9 NFATC3 NIPAL3 NT5E NTN4 NUCKS1 OPA1 OSTM1 PAG1 PALM2AKAP2 PAPSS2 PARP14 PCDH19 PCYOX1 PCYT1A PEDS1 PHLDA1 PHLDA2 PLIN3 PTP4A1 PTTG1IP PYGB
QKI QSOX1 RAB23 RAB3B RAB3GAP1 RAB8B RAC1 RALB RALGPS2 RAP2B RBPJ RGMB RHOQ RIOK3 RND3 RNF213 RNF214 RO60 RRAS2 RRBP1 RRM2B S1PR3 SAMD9L SCN2A SCRN1
SEC31A SEPTIN10 SEPTIN7 SERPINE1 SERPINE2 SFRP1 SGMS2 SH2D4A SKIC3 SLC16A1 SLC39A7 SLFN5 SLK SMS SMURF2 SOAT1 SRGAP2B STC2 STK38 STRN SWAP70 TAF7 TBC1D2B TEAD1 TGOLN2
TKT TLCD2 TLN1 TMCO1 TMEM131 TMEM47 TMEM87B TPM4 TTPAL TXNRD1 UBE2Q2 UBXN11 UHMK1 VCAN VGLL3 VPS13C WASF2 WDFY1 WNK1 YBX3 ZEB2 ZFP91 ZFR ZKSCAN1 ZNF106

Down-regulated or lower (250):
P3H2, PLPP3, ADAMTS5, DKK2, ADAMTS9, AC013461.1, TRIM59, SLIT3, DGKI, GCAT, MESD, OXA1L, ARHGEF35, VWA5A, RPL22, ECI1, RPS15, HOXD3, FNIP2, TNFAIP8, CLU, AIMP1, GBP2, TNFSF13, ENPP2,
SOX4, THRB, NOL4L, SEMA4F, B3GALT2, OSGIN2, HMCN1, FAM217B, SPRY1, SERTAD4, TGFB2, RASL11B, RASA4CP, HTR2A, IGF1, MARCKS, ABHD3, RPSA, PDE3A, RPL10A, STMN1, RPS2, RPS10, IRS2, CFI,
COL11A1, H3-3A, TDG, CD34, GNB4, SEMA3A, NREP, GPCPD1, CPD, PRKAR2B, CDH2, RGL1, IGBP1, EIF3L, CALML4, PGM2L1, JADE1, PDGFD, HNRNPA1, NR4A3, CIRBP, BOC, RPL4, RFLNB, SH3BP5,
PDE1A, ATP6V1C1, BCKDHB, SPIN1, PDE4D, LDB2, KCNE4, NDUFB2, RPS11, RPS4Y1, TTC28, CNTN6, SDC2, RPL15, TSPAN2, CNTNAP2, CHN1, MAN1C1, LRRC75A, IGFBP5, ANGPT1, DYNLT5, GPC4, THBS1, PLXDC2,
UROD, PLCB4, CBLB, GABRR1, BRINP1, SLITRK1, SCG2, GRIA1, UPP1, SAMD14, RPL26, ITGA11, ADGRG6, RPL7, BICC1, PACSIN2, NTNG1, PPP1R3C, BNIP2, NME7, ZNG1B, NGRN, RBMX2, PGAP4, GCSH,
RPL37, COX7C, SIRPA, TNS3, RSPO3, ROR1, GLS, CCN4, DENND1B, C3, LPAR1, MGP, GRIA3, NACA, SLC25A6, TSPAN3, UBE2D4, SUPT4H1, FIGN, COX4I1, CD24, CTSC, H2AC18, RPS28, GREM1,
ABCA5, EMC1, SGCD, KRT18, COA5, RAP1B, RAB39B, FIBIN, OSBPL8, ZMAT4, SHROOM3, SLC16A7, AC245100.1, SNRPD1, RNF114, HEPH, GPRC5B, RPL11, MFAP4, ATP1B1, OSBPL9, HINT1, GULP1, GTF2F2, LDLRAD4,
CERS6, ZBED3, FGL2, CLDND2, SFRP2, GNA14, TCF4, USP6, RPL37A, RPL36, HNRNPA3, PTHLH, BAG1, EMCN, RGS2, RPL41, ELN, FAU, POSTN, H3-3B, CENPW, ADAM22, RP11-385J1.3, IMMP2L, TMEM232,
CXCL12, RPL13, RPL28, RPL12, NPR3, CATSPERT, NDN, GPR68, AGT, CDKN2B, KCNK15, GALNT16, RETREG1, RPLP0, C1orf52, STING1, DPT, HDDC2, L3MBTL3, KIF26B, COX20, RBMS1, FSTL1, PAICS, RANBP3L,
STK38L, MOB3B, LGR4, MOCS1, RPL13A, NEDD4L, RDH10, RNF144B, RPL17-C18orf32, MACIR, CAPN6, CREG2, IFITM2, IDH2, DIRAS3, HNMT, OGN, IVNS1ABP, TFRC, ITGAV, COX14, ZFAND5, COL12A1, MXD3, IFI44L
